CPC017 HT29 6H-kf 38789-10.0
Homo sapiens, Enrichr library LINCS L1000 Chem Pert

Set type: genes differentially expressed after treatment with a drug or compound
Resource: https://clue.io/

Up-regulated or higher (73):
ACSF2 ADCK2 ADSS2 AGL AHNAK AKR1B1 ANGPTL2 ANKRA2 AP1M2 APMAP APOE ARHGAP28 ARIH2 ASXL2 ATG9A ATP5F1D AZGP1P1 BATF BCLAF1 BET1 BGN BLTP1 C6orf62 CACNG4 CACNG5
CAPZA2 CCL17 CCL18 CDC40 CDH16 CDHR1 CENPS CHMP1B CLN8 CNPY2 CTBP2 CTNNA1 DICER1 DKK3 DNAI2 DNASE1L1 DSG2 EBAG9 F11R FAM149B1 FGF5 FRMPD1 GAS2 GPX2 HCG4
HEBP1 HNRNPAB HOMER2 HOXA11 IMPG1 ITPR1 LST1 NFATC3 NUDT21 OGT P4HTM PDHX PIGB PLEKHH3 POP4 RBMX RFC5 SH3BP5 SYK SZRD1 TCERG1 TSPAN3 XYLB

Down-regulated or lower (33):
ABCE1, ADAM23, ADCY9, ANK1, APRT, BIN3-IT1, COPS7B, COPS8, CRBN, CREBBP, DENR, EFCAB11, EIF1AX, EPAS1, ERBB3, ERLIN2, EYA2, FAM135A, GABBR1, GFPT1, GUF1, HMBS, IGF1R, IL27RA, ITGBL1,
KIF18B, MAPKAPK2, NAV2, NMT1, NRTN, PROS1, SGF29, TLR5
